# AE-43-WW30_0.1uM

Organism: Homo sapiens
Source: Harmonizome dataset NIBR DRUG-seq U2OS MoA Box Gene Expression Profiles
Set type: drug perturbation
Association: gene-drug perturbation associations by differential expression of gene following drug perturbation
Measurement: gene expression by RNA-seq

Dose=0.1uM, Hyoscyamine, Muscarinic receptor antagonist targeting CHRM1, CHRM2, CHRM3, CHRM4, CHRM5 (Novartis, 3661)

Increased expression (2):
- RPL22 (ribosomal protein L22)
- GNAS (GNAS complex locus)

Decreased expression (4):
SAFB, ELAC2, CTSB, CALR

Link: https://pubchem.ncbi.nlm.nih.gov/compound/3661
